Organism: Homo sapiens
Source: Harmonizome dataset Tahoe Therapeutics Tahoe 100M Perturbation Atlas
Set type: drug perturbation
Association: gene-drug perturbation associations by differential expression of gene following drug perturbation
Measurement: gene expression by RNA-seq

Increased expression (100):
- FN1 (fibronectin 1)
- VEGFA (vascular endothelial growth factor A)
- SERPINE1 (serpin family E member 1)
- STC1 (stanniocalcin 1)
- TIMP3 (TIMP metallopeptidase inhibitor 3)
- ENO1 (enolase 1)
- MYH9 (myosin heavy chain 9)
- CD44 (CD44 molecule (IN blood group))
- NDRG1 (N-myc downstream regulated 1)
- TGM2 (transglutaminase 2)
- SPARC (secreted protein acidic and cysteine rich)
- FNDC3B (fibronectin type III domain containing 3B)
- NAMPT (nicotinamide phosphoribosyltransferase)
- ZNF292 (zinc finger protein 292)
- P4HA1 (prolyl 4-hydroxylase subunit alpha 1)
- XPO1 (exportin 1)
- SNAP25 (synaptosome associated protein 25)
- PABPC1 (poly(A) binding protein cytoplasmic 1)
- THBS1 (thrombospondin 1)
- HIF1A (hypoxia inducible factor 1 subunit alpha)
- NRP1 (neuropilin 1)
- EIF4G2 (eukaryotic translation initiation factor 4 gamma 2)
- PLOD2 (procollagen-lysine,2-oxoglutarate 5-dioxygenase 2)
- DDIT4 (DNA damage inducible transcript 4)
- SPTBN1 (spectrin beta, non-erythrocytic 1)
- MSN (moesin)
- SF3B1 (splicing factor 3b subunit 1)
- CCNL1 (cyclin L1)
- MAML2 (mastermind like transcriptional coactivator 2)
- CTNNB1 (catenin beta 1)
- KMT2E (lysine methyltransferase 2E (inactive))
- P4HB (prolyl 4-hydroxylase subunit beta)
- ITGB1 (integrin subunit beta 1)
- BHLHE40 (basic helix-loop-helix family member e40)
- TMEM178B (transmembrane protein 178B)
- ARRDC3 (arrestin domain containing 3)
- SMAD3 (SMAD family member 3)
- GARS1 (glycyl-tRNA synthetase 1)
- CLIC4 (CLIC family member 4)
- CDCP1 (CUB domain containing protein 1)
- MYO1B (myosin IB)
- ATP2B1 (ATPase plasma membrane Ca2+ transporting 1)
- RBMS3 (RNA binding motif single stranded interacting protein 3)
- TEAD1 (TEA domain transcription factor 1)
- MMP14 (matrix metallopeptidase 14)
- ANKRD12 (ankyrin repeat domain 12)
- BRD4 (bromodomain containing 4)
- SSH1 (slingshot protein phosphatase 1)
- MEF2A (myocyte enhancer factor 2A)
- GPCPD1 (glycerophosphocholine phosphodiesterase 1)
- AHR (aryl hydrocarbon receptor)
- PDIA3 (protein disulfide isomerase family A member 3)
- BRD2 (bromodomain containing 2)
- HNRNPA2B1 (heterogeneous nuclear ribonucleoprotein A2/B1)
- DST (dystonin)
- RAD23B (RAD23 nucleotide excision repair protein B)
- SLC6A6 (solute carrier family 6 member 6)
- WNT5A (Wnt family member 5A)
- FKBP1A (FKBP prolyl isomerase 1A)
- PCDHGA2 (protocadherin gamma subfamily A, 2)
- TPM1 (tropomyosin 1)
- TPM3 (tropomyosin 3)
- FOSL1 (FOS like 1, AP-1 transcription factor subunit)
- SLC2A1 (solute carrier family 2 member 1)
- STAT1 (signal transducer and activator of transcription 1)
- CALR (calreticulin)
- FAM13A (family with sequence similarity 13 member A)
- CALU (calumenin)
- ROBO1 (roundabout guidance receptor 1)
- ADAM17 (ADAM metallopeptidase domain 17)
- RPN1 (ribophorin I)
- EEF2 (eukaryotic translation elongation factor 2)
- MED13L (mediator complex subunit 13L)
- AHNAK (AHNAK nucleoprotein)
- EEF1A1 (eukaryotic translation elongation factor 1 alpha 1)
- DARS1 (aspartyl-tRNA synthetase 1)
- DPYSL3 (dihydropyrimidinase like 3)
- PPME1 (protein phosphatase methylesterase 1)
- SH3PXD2A (SH3 and PX domains 2A)
- CANX (calnexin)
- FBXO42 (F-box protein 42)
- NPAS2 (neuronal PAS domain protein 2)
- ARL5B (ARF like GTPase 5B)
- MKI67 (marker of proliferation Ki-67)
- PTPRG (protein tyrosine phosphatase receptor type G)
- UACA (uveal autoantigen with coiled-coil domains and ankyrin repeats)
- IMMP2L (inner mitochondrial membrane peptidase subunit 2)
- RNF213 (ring finger protein 213)
- ANTXR1 (ANTXR cell adhesion molecule 1)
- APLP2 (amyloid beta precursor like protein 2)
- COL6A1 (collagen type VI alpha 1 chain)
- MGAT5 (alpha-1,6-mannosylglycoprotein 6-beta-N-acetylglucosaminyltransferase)
- UBC (ubiquitin C)
- RUNX1 (RUNX family transcription factor 1)
- DNAJC5 (DnaJ heat shock protein family (Hsp40) member C5)
- ATP2A2 (ATPase sarcoplasmic/endoplasmic reticulum Ca2+ transporting 2)
- SMG1 (SMG1 nonsense mediated mRNA decay associated PI3K related kinase)
- TXNRD1 (thioredoxin reductase 1)
- CRYBG3 (crystallin beta-gamma domain containing 3)
- ZFAND3 (zinc finger AN1-type containing 3)

Decreased expression (100):
VIM, TMSB10, FTL, HSPA5, RPLP1, ITPR1, CXCL8, TFPI2, PSD3, TPT1, CDH13, S100A10, RAB7A, RPL35A, TMEM158, RPS6, CALM2, SP100, COL1A1, DCBLD2, NAV1, COL1A2, S100A6, ABL2, RABGEF1,
DLG1, RBM39, AGAP1, ARFGAP3, RPL31, HSP90B1, HMGA2, KLF7, LGALS1, LDHA, EIF1, GNAS, RPL34, BTG1, AKAP12, FMNL2, SIPA1L3, PNRC1, RPS19, ANKIB1, HNRNPU, ARIH1, EGFR, SCFD2, ZMYND8,
GPATCH2L, FRMD4A, GPR173, DNAAF9, MT2A, EML5, PCBP3, SERF2, EXT1, UBE2E2, COL5A1, CCDC138, IER3, IQCJ-SCHIP1, HDLBP, ANXA2, ATP1B3, ZSWIM6, MARCKS, RPS24, FAM20C, NRIP1, PFKFB4, COL6A2, RPS23,
GNB1, IQGAP1, ZKSCAN1, RAB2A, SEPTIN2, KHDRBS1, VMP1, RPL11, SLC25A36, SCD, HLA-B, TIMP1, TSHZ3, NUMB, LOC102724023, RPS27, LMNA, FAM162A, F3, AFF4, RASSF8, BZW2, DNER, RAI14, MORF4L2

Gene list: Benztropine (mesylate)_RPMI-7951
Benztropine (mesylate) perturbation in RPMI-7951 cell line (Tahoe Therapeutics)
